Β-Catenin Networks Proliferative Non-Proliferative GSE150521 1
Mus musculus, Enrichr library RNAseq Automatic GEO Signatures Mouse

Study: GSE150521
Set type: genes differentially expressed between conditions of a GEO RNA-seq study

Up-regulated or higher (250):
1700056E22Rik, 1810049J17Rik, 4931422A03Rik, 4931440P22Rik, 4933412A08Rik, Abcb8, Abtb2, Acacb, Acad12, Acin1, Ackr3, Acot2, Actn2, Actr3b, Adcy6, Adprhl1, Agtr1a, AK157302, Aldh4a1, Alox12, Angptl3, Ap1s2, Apba3, Armc2, Asah2,
Asb2, B930094E09Rik, Bag3, Bbs2, BC021891, Bex1, Borcs6, Btnl9, C1qtnf4, CAAA01147332.1, Cabcoco1, Cacna1s, Carmil3, Casz1, Ccdc124, Ccdc61, Ccdc85a, Ccdc85b, Cdk13, Cdkl1, Cdkn1c, Cebpb, Cited4, Clstn1, Clta,
Cngb3, Cpeb3, Crb1, Crkl, Csnk1e, Cyth1, D7Ertd443e, Ddn, Dnajb5, Dtx3, Echdc2, Edf1, Eif3k, Emd, Epc1, Erdr1x, F8a, Fam193b, Fam222a, Fbxl15, Fbxl22, Flywch1, Foxo3, Frmpd3, Gaa,
Gabarapl1, Galnt2, Gata6, Gm10382, Gm13889, GM17661, Gm21988, Gm26566, Gm28305, Gm7367, Gm8750, Gm9517, Gne, Grin2c, Grk3, Gtpbp2, H2ac12, H2ac19, H2ac20, H2af-ps2, H2aj, H3c13, H3c14, H3c15, H3c2,
H4c16, H4c3, H4c8, Hectd3, HIST1H2AP, Hnrnpa0, Idh2, Idua, Ift81, Impa2, Insr, Irf2bp1, Irf2bpl, Irx1, Irx2, Isoc2a, Jph2, Jund, Klf15, Klf2, Klf4, Klf9, Klhl21, Lgals4, Lrrc4b,
Lrrcc1, Lsmem1, Lzts2, Max, Mdk, Med16, Mepce, Mlf1, Mn1, Mnt, Mrpl52, Mtr, Mtss1, Myrip, Mzt1, Ndufaf8, Nedd9, Nelfb, Nfkbib, Nr4a3, Sf1, Nrtn, Ntn1, Numa1, Nxf1,
Obsl1, Pank4, Parm1, Pcdh20, Pcnt, Penk, Pex6, Phf1, Pick1, Pim3, Pitpnc1, Plcd3, Ppara, Ppargc1a, Ppp1r12c, Ppp1r13l, Ppp1r2-ps2, Ppp2r3d, Pptc7, Prickle3, Prkag2, Ptgds, Ptprm, Ramp1, Rasd2,
Rbfox1, Rbm24, Rbm38, Repin1, Rffl, Rgcc, Rgl3, Rhob, Rhobtb1, Ric8b, Rilp, Rnf114, Rpl13, Rps2, Rps2-ps10, Rps6ka2, Rsph3a, Rusc2, Sbf2, Sbk1, Scaf1, Scand1, Sema6b, Sesn1, Ski,
Slc15a4, Slc27a1, Smad7, Smoc2, Smtn, Snai3, Spata6l, Sptb, Ston2, Stum, Taf4, Tbc1d10c, Tbc1d4, Terf2ip, Tfpi, Tg, Tlnrd1, Tmem252, Tmem259, Tmod4, Tnrc6c, Tob2, Tpgs1, Trim8, Trip10,
Ttc12, Tymp, Uba52rt, Ubtf, Ucn, Upf1, Urb1, Urgcp, Usf2, Usp2, Vdr, Vegfb, Ybx2, Yipf7, Yjefn3, Yy1, Zbtb7a, Zfp319, Zfp622, Zfp628, Zfp641, Zfp771, Zfp97, Zfyve21, Zxda

Down-regulated or lower (250):
Gm9797, Cenpt, Nrg1, Prelid1, Alox5ap, Tyrobp, Osgin2, Smoc1, Azin2, Ggh, Orai2, Sema3d, G6pdx, Sec23b, Toe1, Hebp2, Mapre1, Ccl6, Actr3, Abcc3, Tmem18, Bak1, Gm11224, Eef1e1, Dock8,
Ugt1a7c, Zmat3, Sh3bp2, Ms4a8a, Ctps1, Vmp1, Extl2, Fermt3, Tdrkh, Rnf6, Gm10273, Il18r1, Slc30a7, Plekhm1, Zc3h12d, Zfp600, Selp, Dpep2, C130050O18Rik, Ogg1, Gm21985, Runx3, Fhdc1, Fgr, Soat2,
Htt, Marco, GM20425, Il1rl2, Akap17b, Sfrp2, Cfp, Gm9493, Wfdc17, Arg1, Hck, Itgam, Col24a1, Ccr5, Efhd2, Atp13a3, Clec10a, Mmp8, Tlr1, Gm15429, Usp34, Clec4d, Fam168a, Adgre4, Rab11fip1,
Zfp1010, Osmr, Ppib, Ints2, Tmem108, Coro1b, Pstpip1, Psmc3ip, Rhoc, Cd300lb, Wdfy4, Lair1, Tmed2b, Stxbp2, Gm13301, Osbpl3, Hpse, Anxa4, Polr3c, Hyal1, Slc18b1, Rps2-ps13, Txn1, Fcgr4, Hacd4,
Myl6, Mutyh, Cxcr6, Ip6k3, Tlcd3a, Ecm1, Rpl22l1, S100a10, Rhod, 1810055G02Rik, Dok2, Prss23, Tubb3, Pdpn, Gpx1, F7, Ccr2, Nubp1, Arhgef28, Gm38393, Relt, F11r, Lmbrd2, Nup205, 2700099C18Rik,
Prune2, Abcb1b, Igsf6, Atp5pb-ps, Dera, Naip6, Rdh11, Gm42715, Ikbke, Timp1, Tmem237, Gm5421, Gpr22, Acod1, Gm10110, Alg5, Or12j5, Aebp1, Syt12, Camk1, Olr1, Abcc1, Osr1, CH25-588N10.2, Themis2,
Gm12918, Lnx1, Gm5855, Gm16867, Fcna, Rpl3, Aprt, Aldh18a1, Cdh11, Ocrl, M6pr, Stk36, Nr2c2ap, Cdk5, Thyn1, Fgf18, Itga4, Fpr1, Siglec1, Lyz2, Slc11a1, Spop, Jaml, Tpm3, Lrrc25,
Zdhhc9, Procr, Kcnab1, Cyp1b1, S100a4, Slc16a3, Dennd4a, Pdk3, LTO1, Gm43096, Rbm3, Fpr2, Arpc3, Npr3, RP24-560O24.2, Ncf2-rs, Tnfsf18, Fam98b, Bin2, P4hb, Ammecr1, Nr1h3, H2ac23, Slc35b4, Ogfrl1,
Serpina3c, Tmem167, Fcer1g, Rac3, Nudt18, Cybb, Cibar1, Galns, Cfl1, Akt2-ps, Gm16363, Acot9, Clec12a, Pcnx4, S100a6, Msmo1, Calm1, Flrt2, Lrp2, Xpnpep1, RP24-229E19.1, Atp1a3, Rnd1, Pld4, Rfng,
AB124611, Gpr158, Tmx1, Gemin6, Clec2g, Dhrs7, Gm6166, Mtmr6, Esd, St3gal5, Pgap1, Aff3, Itgb2, Slpi, Pnpla3, Msn, Aqp4, Pnmt, Cstb, Nedd1, C5ar1, Myo5a, Csf2rb, Muc15, Nherf1
